Organism: Homo sapiens
Source: Harmonizome dataset CMAP Signatures of Differentially Expressed Genes for Small Molecules
Set type: small molecule perturbation
Association: gene-small molecule associations by differential expression of gene following small molecule perturbation
Measurement: gene expression by microarray

Increased expression (99):
GNG4 LAX1 ARHGEF6 PDCD6 TMEM8B SPTLC2 ATN1 AGMAT TMEM53 LRRFIP1 TMT1A LRP2 MEX3D CLEC2B MLLT10 USP36 FYB1 KCNIP1 IL1RAPL2 SGCD RAB11B PSMB2 IL6ST H2AX FBLN1
TRBC1 ZNF222 TBC1D8 TLR2 TRIM33 GK TRIB2 BTF3P12 PLIN2 ZFYVE9 PRRG4 DHX34 NEUROD4 PDE8B LDLRAD4 SCN10A TRIM29 GAS7 VPS37A HEY1 H4C6 RNFT1 NPAS2 RNF39 STXBP5L
MED18 VEGFA CD52 PRKDC SIDT2 IL1B ELP6 CFAP45 ITGB5 HLA-DQB1 EN1 TUBA3C PVR CACNA1I DGKG GRPR GNL3L SORBS3 RHAG CD82 GCNT2 PDE6B EMID1 SCAI FGD1
HIPK2 EIF1 ZNF419 GRK2 GPC3 PLA2G2A FLJ11292 ISG20L2 ZNF287 ATP6V0A2 GRM8 PRB1 CHRNB2 TEP1 TM4SF1 MUC5AC ZNF652 FFAR2 PLAC4 SWAP70 SLC6A8 TCP10L3 NDRG2 CCDC9

Decreased expression (100):
ABL2, ACAD10, ADGRE5, ALDH1A3, ALOX15, ANXA2P3, ATG2B, B3GNT2, BCOR, BTBD8, C1orf159, CALCOCO1, CCDC88C, CHML, CLDN15, CLGN, CRYBB2P1, CTDP1, CWF19L1, CYP2R1, DEAF1, DGAT1, DMTN, DRC4, DRC8,
FAM204A, FBXW12, FCHSD2, FGGY, FSTL3, GLB1L2, GNA14, H2AC13, H2BC17, HOXA4, IDI2-AS1, INAVA, IRF2, ITGA3, KIAA0319L, KLHL26, KLK5, LRIG1, LRP5, MAP3K2, MAP3K20, MAP4K2, MBNL3, MDM4, MRPL41,
MT1H, MXD3, NACA2, NIPAL2, NLRX1, NUDT18, NUS1P3, OGFRL1, OR7E156P, PAIP2B, PCNX4, PIGN, PITX2, PLEKHA2, POLL, RAB33B, RAB36, RAB4B, RAD54L2, RBM41, RHOH, RHPN1-AS1, RPL23AP32, SCNN1B, SCRN3,
SLC12A8, SLC44A1, SLC47A1, SMPDL3B, SRPX, STARD3, STARD5, STEEP1, SYBU, SYT17, TM7SF3, TMEM120B, TMEM242, TNK1, TNS2, TRMT2A, VEGFC, ZFP30, ZFP36, ZNF16, ZNF329, ZNF571, ZNF623, ZNF639, ZNF816

Set: vancomycin-2858
